Organism: Homo sapiens
Source: Enrichr library RummaGEO DrugPerturbations 2025
Set type: genes differentially expressed after treatment with a drug or compound
Resource: https://rummageo.com/

Up-regulated or higher (805):
ABCA12, ABCA2, ABCB6, ABCB9, ABCC10, ABCC3, ABCD1, ABLIM3, ACAP3, ACER2, ACOT7, ADAM19, ADAMTS1, ADAMTS5, ADAMTS7, ADCK2, ADPRHL1, ADRA1D, ADRB1, AEBP1, AEN, AGO3, AGRN, ALAS1, ALKBH6,
AMIGO2, ANGPTL4, ANKRA2, ANKRD33B, ANXA4, AP1S1, AP5Z1, APBA3, APBB3, APLP1, APOA5, APOBEC3C, APOL2, ARFGAP1, ARFGAP2, ARFRP1, ARHGAP25, ARHGAP31, ARHGEF18, ARID3A, ARID3B, ARRDC1, ARVCF, ASB6, ASL,
ASPHD1, ATF3, ATG101, ATG16L2, ATP6V1D, ATP6V1E1, BAIAP2, BAK1, BANP, BAX, BBC3, BCAS4, BCL3, BCL7A, BET1L, BGLAP, BHLHA15, BIRC3, BLCAP, BLOC1S2, BMP1, BMP2, BMP6, BRF2, BRIP1,
BTBD10, BTBD19, BTG2, C11orf87, C19orf25, C3orf52, CACHD1, CAVIN2, CCDC136, CCDC51, CCDC90B, CCNG1, CCNL2, CCS, CD274, CD2BP2, CDC42SE1, CDH2, CDK20, CDKL5, CDPF1, CDR2L, CDYL2, CEP170B, CEP85L,
CERS6, CES2, CFAP20DC, CHKB, CHMP1B, CHST11, CHST2, CIAO3, CIC, CIMIP2B, CIRBP, CLBA1, CLDN1, CLIP2, CLK4, CLN8, CLSTN1, CLU, CMBL, CNTNAP1, COBLL1, COL27A1, COL5A1, COL7A1, COLEC11,
COQ4, CORO2A, CREB3L4, CRELD2, CREM, CRISPLD2, CSF1, CSKMT, CSNK1G1, CSRP1, CSTB, CTPS1, CUX1, CYB561, CYB5R1, CYBC1, CYP2S1, D2HGDH, DAB2IP, DAGLA, DAPK3, DCP1B, DCUN1D3, DDB2, DDR1,
DEDD2, DEPDC7, DERL2, DGKQ, DHRS1, DHRS4, DHRS7, DKK1, DNAI3, DNAJA3, DNAJB2, DOK7, DOLK, DPF2, DPYSL4, DRAM1, DRC4, DSPP, DUS1L, DUSP11, DUSP12, DUSP14, DUSP3, DUSP4, DUSP5,
DUSP7, DYNLL1, DYNLT4, DYRK3, E2F7, EAF1, ECD, EDA2R, EDN1, EEF2, EFNB1, EHD1, EI24, EIF1, EIF3C, ELAPOR1, ELL2, ELOF1, ELOVL4, EMC10, ENGASE, ENTPD7, EOLA2, EPAS1, EPHA2,
EPHA4, EPN3, EPS8L2, ERCC1, ERN1, ETV3, F2RL3, F3, FAAP100, FAHD2A, FAM161B, FAM180A, FAM219A, FANCF, FASN, FASTK, FAT1, FBXL18, FBXL19, FBXL6, FBXO22, FBXO44, FBXW7, FDXR, FERMT1,
FERMT2, FGD6, FGF13, FHL2, FIS1, FLNC, FOSL2, FOXO3B, FOXS1, FRMD4A, FRMD5, FRMD6, FST, FSTL3, FTSJ3, FUCA1, GABARAPL1, GABBR1, GADD45A, GADD45B, GAK, GAL3ST4, GALNT1, GAMT, GASK1B,
GBA2, GBP1, GCC1, GDF15, GDNF, GGA1, GGT7, GLI4, GLIPR1, GLIPR2, GNA15, GNPDA1, GPATCH2L, GPC1, GPCPD1, GPSM1, GPX1, GREB1, GRINA, GSDME, GSN, GTF2B, GTPBP4, H1-5, H4C15,
HBEGF, HDHD3, HECW2, HELZ, HELZ2, HEMK1, HIP1R, HIVEP1, HIVEP2, HMGXB3, HMOX2, HPCAL1, HRAS, HSD3B7, HSPA4L, HSPA9, HSPB7, HSPB8, HTR7, ICAM1, IER3, IER5, IFFO2, IFI30, IGDCC4,
IGF1R, IGFL4, IGSF8, IL11, IL12RB1, IL21R, IL32, IL4R, IL7R, INHBA, INKA2, INO80C, INPP5E, INTS11, IRAK2, IRF2BP2, IRF7, ISCU, ITGB3, ITPKC, ITPRIP, IZUMO4, JMJD4, JOSD2, KANK3,
KBTBD8, KCNE2, KCNH1, KCNJ2, KCNJ8, KCTD11, KDM4B, KDM6B, KIAA0513, KIF21A, KITLG, KLC1, KLF4, KLF7, KLHL18, KLHL21, KLLN, KREMEN1, KRT14, KRT17, KRT34, KRT80, L3MBTL4, LAMA1, LCAT,
LENG8, LIF, LIMK2, LIPG, LMAN2, LMNTD1, LRIG2, LRRN3, LTB4R2, LTBP3, LTO1, LYNX1, LYPLA2, LZTS1, MAFK, MAMDC4, MAP2K3, MAPK11, MAPKBP1, MAST3, MAST4, MATCAP1, MCAM, MDM2, MED16,
MEGF8, MEN1, METRNL, MGRN1, MICA, MICAL2, MIMS2, MKNK2, MLF2, MLXIP, MMAB, MMP14, MN1, MOB3A, MOB3C, MORC4, MOSPD1, MRNIP, MRPL18, MRPL49, MRPL52, MT1F, MT1M, MTERF4, MTG1,
MTHFD1L, MTO1, MUSK, MVB12A, MYD88, MYG1, MYH16, MYORG, NACC2, NADSYN1, NAT9, NCDN, NCS1, NDST1, NDUFAF8, NDUFV3, NECAB3, NF2, NFKB2, NFX1, NIBAN2, NIFK, NINJ1, NIPAL4, NLRP1,
NLRP10, NOC2L, NOL9, NOMO1, NOPCHAP1, NPRL2, NRG1, NSD1, NT5C1A, NTPCR, OAS3, ORAI3, OSBPL3, OSBPL7, OSGIN1, OSR1, P3H2, P4HA2, PABPC1L, PACSIN3, PAG1, PAM16, PAPLN, PAPPA, PARP10,
PCBP4, PCGF1, PCNA, PCNX3, PDCD11, PDE3A, PDGFC, PDLIM1, PDLIM4, PDLIM5, PDPK1, PDRG1, PEX11A, PEX12, PFKFB4, PGF, PGGHG, PHLDA3, PHLDB3, PHPT1, PID1, PIDD1, PIGG, PIP5K1C, PISD,
PITPNM2, PITX2, PKIA, PKP1, PLCD3, PLCXD1, PLCXD2, PLEKHG4, PLEKHN1, PLEKHO2, PLK2, PLK3, PLPBP, PLPP4, PLPPR2, PLSCR3, PLTP, PLXNA3, PLXNB1, PLXNB2, PLXNB3, PMAIP1, PMEPA1, PML, PNMA1,
PNPLA6, PODXL, POLDIP2, POLH, POLL, POLM, POLR2L, POLR3D, POMGNT1, PORCN, POU2F2, PPCDC, PPM1D, PPP1R3B, PPP2R5B, PPP6R2, PPY, PRAG1, PRDM1, PRKAB2, PRKCD, PRKD2, PRKX, PSG3, PSG7,
PSMA6, PSMB10, PSMC4, PSMD3, PSTPIP2, PTCD2, PTCHD4, PTGS2, PTRH1, PVR, RAB11FIP1, RAB2B, RABEP2, RABGGTA, RABL2B, RALGAPB, RALGDS, RAP2B, RBCK1, RBM18, RBM4, RBM48, RCAN1, RDH10, RELL2,
REV3L, RFNG, RFTN1, RGL3, RGS20, RGS3, RHOB, RIOK3, RNASEL, RND3, RNF150, RNF19B, RNF40, RPL11, RPS26, RPS27L, RRAD, RRM2B, RRP12, RRP8, RSRP1, RTKN, RTL10, RTL5, RUNDC1,
RUSC2, S100A1, SAP30BP, SBDS, SCAF1, SCAMP2, SCAMP3, SCRIB, SCRN2, SCUBE3, SDC1, SEC14L2, SEC61A1, SECISBP2, SELENOI, SELPLG, SEM1, SEMA7A, SENP5, SEPTIN11, SEPTIN5, SERINC5, SERPIND1, SERPINE2, SERTAD1,
SESN1, SESN2, SH3BP5, SH3BP5L, SHANK3, SHB, SHKBP1, SIPA1L2, SIRPA, SIRT6, SIRT7, SLC10A3, SLC12A4, SLC12A7, SLC15A4, SLC16A3, SLC25A25, SLC25A4, SLC2A6, SLC31A2, SLC35A2, SLC35E4, SLC35H1, SLC38A1, SLC46A3,
SLC52A1, SLC52A2, SLC6A4, SLC7A2, SLC9A1, SMAD7, SMG6, SMG9, SMOX, SMUG1, SOCS3, SPINK1, SPNS1, SPOCD1, SPRYD3, SPTY2D1, SRGAP1, SRMS, SSC5D, ST3GAL1, STAT3, STOM, STX6, STYK1, STYXL1,
SUPT6H, SURF6, SUSD6, SYT16, SZT2, TAC4, TACO1, TAOK2, TAX1BP3, TBC1D2, TBC1D22B, TECPR2, TENM4, TENT5A, TEP1, TET3, TEX19, THNSL1, THSD1, TIGAR, TIMM8A, TJP2, TKT, TLE6, TMEM145,
TMEM217, TMEM250, TMPRSS7, TNFAIP1, TNFAIP3, TNFRSF10A, TNFRSF10B, TNFRSF10C, TNFRSF10D, TNFRSF12A, TNFRSF14, TNFRSF25, TNFSF4, TNS1, TOB1, TOB2, TOMM34, TP53I3, TP53INP1, TPM1, TRAF1, TRAF4, TRIAP1, TRIB1, TRIM13,
TRIM21, TRIM22, TRIM3, TRIM32, TRIM35, TRIM41, TRIP6, TRMT2A, TRMU, TRPM4, TSC22D1, TSKU, TSLIG3C, TSPAN9, TSTD1, TTC4, TTYH3, TUBB2A, TUBB2B, TUBB3, TUBGCP2, TYK2, UAP1L1, UBASH3B, UBE2M,
UBL4A, UCN2, ULBP2, UNC5B, UPP1, USP36, VMA12, VPS33B, VPS37B, VPS53, VWCE, WDR55, WDR81, WIZ, WNT5B, XPC, XPNPEP3, XPR1, YBX3, YIF1A, ZBTB21, ZBTB48, ZFP3, ZFP90, ZFPL1,
ZFPM1, ZMAT3, ZNF14, ZNF160, ZNF17, ZNF195, ZNF197, ZNF217, ZNF274, ZNF282, ZNF3, ZNF30, ZNF324, ZNF337, ZNF365, ZNF385A, ZNF425, ZNF436, ZNF441, ZNF484, ZNF526, ZNF550, ZNF555, ZNF557, ZNF558,
ZNF561, ZNF564, ZNF585A, ZNF587B, ZNF600, ZNF616, ZNF619, ZNF621, ZNF622, ZNF623, ZNF629, ZNF641, ZNF646, ZNF654, ZNF668, ZNF672, ZNF696, ZNF699, ZNF70, ZNF761, ZNF772, ZNF780A, ZNF79, ZNF816, ZNF841,
ZNFX1, ZSCAN18, ZSCAN22, ZSWIM3, ZSWIM4

Down-regulated or lower (1064):
AASDHPPT, ABHD17C, ABHD2, ABI2, ABTB1, ACIN1, ACTL6A, ACTR6, ADAM10, ADAM28, ADD3, ADGRE5, ADGRL2, ADM, ADNP2, ADRA1B, ADSS2, AFDN, AFF3, AFG2A, AGFG1, AGFG2, AGO2, AGPAT5, AHCTF1,
AHNAK, AHRR, AIDA, AK5, AKIRIN2, ANGPT1, ANKRD36, ANLN, ANO6, ANP32A, ANP32E, ANTXR2, AP3M2, APIP, APOLD1, APPL2, AREG, ARGLU1, ARHGAP11A, ARHGAP17, ARHGAP19, ARHGAP35, ARHGEF12, ARHGEF39, ARID1A,
ARL6IP1, ARL6IP5, ARMC1, ARMC9, ARNT2, ARPC5, ARPP19, ARSJ, ARTN, ASIC5, ASPH, ASPM, ASXL1, ATF7IP, ATL2, ATL3, ATN1, ATOH8, ATP11C, ATP2B1, ATP6V1C1, ATP8B3, ATXN1, AURKA, AURKB,
AXIN2, B3GALT2, B3GNT5, BAHCC1, BARD1, BAZ1B, BCAP29, BCAT1, BCLAF1, BCOR, BDH1, BHLHE41, BICC1, BIRC5, BMP4, BNC2, BOD1, BORA, BRCA1, BRCA2, BRCC3, BRD3, BRD7, BRD8, BRMS1L,
BUB1, BUB1B, BUB3, C17orf58, C18orf54, C1D, C1orf21, C21orf58, C2CD2, C2orf69, C4orf46, C5AR1, C6orf136, CACNB3, CALCR, CALHM2, CALM1, CALM2, CALU, CAMKK1, CAND1, CAPRIN1, CASK, CASP3, CASP8AP2,
CASTOR2, CAV1, CBX1, CBX3, CBX5, CCAR1, CCDC15, CCDC150, CCDC18, CCDC50, CCDC66, CCDC68, CCDC77, CCDC85C, CCDC88A, CCN2, CCNA2, CCNB1, CCNB2, CCNF, CCNI, CCP110, CCSAP, CDC20, CDC25B,
CDC25C, CDC27, CDC42EP4, CDCA2, CDCA3, CDCA4, CDCA8, CDK1, CDK14, CDK15, CDK19, CDK2, CDK5RAP2, CDKN1B, CDKN2C, CDKN3, CDV3, CENPA, CENPC, CENPE, CENPF, CENPI, CENPL, CENPO, CENPQ,
CEP112, CEP128, CEP135, CEP152, CEP192, CEP20, CEP250, CEP295, CEP44, CEP55, CEP57, CEP57L1, CEP70, CEP76, CEP85, CEP97, CFH, CFL2, CGGBP1, CHD1, CHEK1, CHEK2, CHML, CHN1, CHRAC1,
CHRM3, CILK1, CIP2A, CKAP2, CKAP2L, CKAP5, CKS2, CLDN10, CLDN11, CLEC2D, CLIP1, CLMP, CNKSR3, CNOT2, CNOT6L, CNOT7, CNRIP1, CNTF, CNTLN, CNTRL, CNTROB, COL8A1, COQ2, CORIN, CPAP,
CPED1, CPSF2, CRK, CRKL, CRTC2, CRYBG1, CTBP2, CTCF, CTDSP1, CTDSP2, CTDSPL, CTDSPL2, CTNNAL1, CTSC, CTTNBP2, CUL1, CUL3, CUL4A, CUL4B, CWC22, CYB5B, CYBRD1, CYP1B1, CYTH3, DAAM2,
DARS2, DAXX, DAZAP2, DBF4, DBF4B, DCAF16, DCAF6, DCAF7, DCK, DCLRE1A, DDR2, DDX17, DDX18, DDX20, DDX23, DDX3X, DDX42, DEFB105A, DEK, DENND5B, DEPDC1, DEPDC1B, DHDDS, DIAPH3, DIPK1A,
DIRAS2, DIS3L, DLGAP5, DNAJB6, DNAJC13, DNAJC8, DNM1L, DOCK1, DOCK11, DPY19L4, DPYD, DPYSL2, DSN1, DUSP6, DVL2, DYM, DZIP3, E2F3, EBF1, EBF2, ECT2, EEF1E1, EEF2K, EEIG2, EGR1,
EIF2AK1, EIF4B, ELF2, EME1, EML4, EMP1, ENDOD1, EPB41L2, EPOP, EPS8, ERBB3, ERCC6L, ERI1, ERI2, ESPL1, ETS1, ETV1, ETV5, EVI2A, EVI2B, EXOSC10, EXOSC6, F2R, FAABTP, FAM107B,
FAM110A, FAM111A, FANCE, FANCM, FBXL3, FBXL7, FBXO43, FBXO5, FEZ2, FGF5, FIGN, FJX1, FLII, FLRT2, FOS, FOXF2, FOXJ2, FOXM1, FUBP1, FUT8, FXR1, FZD2, FZD7, FZR1, G2E3,
GALNT11, GAS1, GAS2L3, GCNT1, GDF6, GIGYF1, GJD3, GLI1, GLI3, GLO1, GLOD4, GLUL, GLYR1, GMNN, GNB1L, GNG12, GOLPH3, GPALPP1, GPATCH8, GPBP1, GPR161, GPSM2, GPX8, GRID1, GRIK5,
GSTCD, GTSE1, GUCD1, GULP1, H1-0, H1-10, H2AX, H4C15, HACD2, HACE1, HAND2, HASPIN, HAUS3, HAUS4, HAUS6, HAUS8, HDAC3, HDAC7, HDGF, HECTD1, HERC3, HILPDA, HIPK1, HJURP, HLTF,
HMGB2, HMGB3, HMGXB4, HMMR, HNRNPA1, HNRNPA2B1, HNRNPA3, HNRNPDL, HNRNPR, HNRNPUL2, HOMER1, HOXB5, HP1BP3, HROB, HS3ST3B1, HSD17B11, HSPA13, HTR1B, HTR1F, HYLS1, ID2, IGF2BP2, IGF2BP3, IL3RA, INCENP,
ING1, IPO8, IQGAP3, IRAG1, IRF2, IRS1, ISCA1, ISY1-RAB43, ITGA6, ITGB1BP2, ITPRID2, JADE1, JADE2, JRK, KAT6A, KAT7, KBTBD2, KCNE4, KCNH8, KCTD3, KCTD9, KDM3A, KDM3B, KIAA0586, KIAA1549L,
KIF11, KIF14, KIF15, KIF18A, KIF18B, KIF20A, KIF20B, KIF22, KIF23, KIF24, KIF2A, KIF2C, KIF4A, KIF5B, KIFC1, KLF11, KLHL24, KLHL5, KMT5A, KNL1, KNSTRN, KNTC1, KPNA2, KPNA3, KPNA4,
KPNB1, KRR1, KTN1, L3MBTL3, LAPTM4A, LARP1, LBR, LCORL, LDB2, LEPROT, LHFPL6, LIFR, LIN52, LIN54, LIN9, LIPE, LMNB1, LMNB2, LMO7, LMOD1, LOC102724023, LONP1, LOX, LPAR1, LRCH1,
LRIG3, LRRC34, LRRC8C, LSM14A, LSM14B, LSM6, LSM8, MACF1, MAD2L1, MAF1, MALT1, MAN1A1, MAN2A1, MAP3K20, MAP3K3, MAP3K5, MAP4K5, MAP7D2, MAPKAP1, MAPRE2, MARCKS, MAT2A, MAT2B, MBIP, MBNL1,
MCCC1, MDC1, MED12, MED21, MED28, MED30, MELK, MEOX2, MIMS1, MIS18BP1, MKI67, MKRN2OS, MLLT1, MLLT10, MORF4L1, MORF4L2, MPG, MPHOSPH9, MRPL35, MRPL42, MSL3, MTDH, MTF2, MTFR1, MTFR2,
MTMR6, MXD3, MYC, MYLIP, MYOF, MZT1, NAA15, NAA16, NAA40, NAALAD2, NAMPT, NAPEPLD, NBPF15, NBPF3, NCAPD2, NCAPG, NCAPH, NCEH1, NCKAP1, NCOA6, NDC1, NDC80, NDE1, NECAB1, NEDD1,
NEDD4, NEIL3, NEK2, NEMP1, NEO1, NEURL1B, NEXN, NFKBIZ, NHSL1, NIF3L1, NIPBL, NIPSNAP2, NOTCH2, NPEPPS, NPIPA2, NPR2, NPRL3, NPTN, NR1D2, NR2F2, NR3C1, NRAS, NRP1, NSD2, NSD3,
NT5C2, NT5DC3, NTAN1, NTN4, NUCKS1, NUDCD2, NUDT3, NUDT4, NUF2, NUMA1, NUP107, NUP35, NUP43, NUP50, NUP98, NUSAP1, OBI1, OIP5, OPN3, OXCT1, OXR1, OXSR1, P4HA1, PABIR2, PABPN1,
PAGR1, PALLD, PAN3, PARP2, PARP4, PATL1, PAXIP1, PBK, PBRM1, PCDH18, PCF11, PCGF5, PCID2, PCMTD1, PCNT, PCP4L1, PDE5A, PDGFRA, PDGFRB, PDPK1, PDS5A, PDS5B, PDXP, PDZD8, PEAK1,
PFDN4, PHACTR2, PHACTR4, PHF13, PHF19, PHF3, PHF6, PHIP, PHTF2, PIAS1, PIF1, PIGC, PIK3CA, PIKFYVE, PIMREG, PITX3, PKP4, PLEKHO1, PLK1, PLK4, PLSCR2, PLSCR4, PM20D1, PM20D2, PMEPA1,
PNISR, PNN, POC5, POGK, POLK, POLR2B, POLR3H, PPFIBP2, PPIG, PPM1B, PPP1CC, PPP2CA, PPP2R3A, PPP2R3B, PPP2R5C, PPP2R5D, PPP3CA, PPP4R1, PPP4R3B, PPP6R3, PPRC1, PPTC7, PRC1, PRDM8, PRELID2,
PRIM2, PRIMPOL, PRKAG2, PRKAR2B, PRKCA, PRKG1, PRP4K, PRPF38B, PRR11, PRR15, PRR16, PRRC2A, PRRC2C, PRRX1, PSIP1, PSRC1, PTCD3, PTCH1, PTGER2, PTGR3, PTP4A2, PTPN21, PTPN9, PTPRJ, PTTG1,
PTTG1IP, PUM1, PUM2, PXMP2, QKI, QRICH1, R3HDM1, RAB29, RAB33B, RAB5B, RACGAP1, RAD21, RAD23B, RAD51AP1, RALGPS2, RANBP9, RARA, RASGRF2, RASGRP3, RAVER2, RB1, RB1CC1, RBBP6, RBFOX2, RBL2,
RBM15, RBM15B, RBM8A, RBMX, RCCD1, RDX, RECK, REEP4, REPIN1, REPS1, RERE, RFWD3, RFXAP, RGS4, RHEBL1, RHNO1, RHOBTB3, RMI2, RNASE1, RNF115, RNF182, RNF212, RNF26, RNF4, RNF44,
ROCK2, RPS6KB1, RTF1, RTKN2, RTL3, RTN4, RUMY1, RUMY2, RUMY3, RUMY4, RYK, SACK1D, SALL1, SANBR, SAP130, SAP30, SAP30L, SAPCD2, SAV1, SCAF11, SCAI, SCLT1, SCML2, SCRN1, SDCBP,
SEC22C, SEPHS1, SEPTIN10, SEPTIN7, SERTAD4, SESTD1, SETD2, SF3B3, SGCE, SGO1, SGO2, SH2B3, SH3BP4, SH3GLB1, SH3KBP1, SHCBP1, SHISA3, SHROOM2, SIAH1, SIN3A, SIX1, SKA1, SKA2, SKA3, SLC16A12,
SLC19A1, SLC25A24, SLC25A28, SLC25A36, SLC2A4, SLC31A1, SLC38A1, SLC44A1, SLC6A6, SLC9A7, SLC9D1, SLFN11, SLTM, SMAD2, SMAD3, SMAGP, SMARCA1, SMARCA2, SMARCC2, SMARCD1, SMC3, SMC4, SMC6, SMCHD1, SNAPC1,
SND1, SNRNP48, SOAT1, SON, SORT1, SPAG5, SPATA13, SPC24, SPC25, SPDL1, SPECC1L, SPIDR, SPMIP1, SPNS1, SPRED1, SPRED2, SPRTN, SPTBN1, SREBF1, SRGAP2, SRGAP2B, SRGAP2C, SRP72, SRPK1, SRR,
SRSF10, SRSF4, SRSF5, SS18, SSB, SSU72, SSX2IP, STAG2, STARD8, STAU1, STIL, STK17B, STK24, STK39, STON1, STX11, STX2, SUDS3, SUGP2, SUV39H1, SUV39H2, SUZ12, SWAP70, SYTL4, TACC1,
TACC3, TADA2A, TAF5, TAF5L, TAF7, TAF8, TARDBP, TASOR, TBC1D15, TBC1D20, TBC1D4, TBC1D8, TBCE, TBL1X, TBL1XR1, TBX3, TCEA1, TCERG1, TCF20, TCF7L2, TCHP, TDP1, TEAD1, TEK, TENM3,
TENT2, TENT4A, TFDP2, TFPI, TGFB2, TGFBR2, THEM4, THOC2, THOC6, THRAP3, TICRR, TIFA, TIPE1, TLE3, TLE4, TLK1, TLK2, TLNRD1, TM4SF1, TMEFF2, TMEM138, TMEM178B, TMEM245, TMEM50A, TMEM51,
TMEM60, TMPO, TMSB15C, TMTC1, TMTC2, TNFRSF1B, TNK1, TNPO1, TNPO3, TNRC18, TOP2A, TOP2B, TOPBP1, TP53RK, TPBG, TPP2, TPR, TPX2, TRAF5, TRAIP, TRERF1, TRIM24, TRIM4, TRIM59, TROAP,
TSEN15, TTK, TTLL10, TTLL11, TTLL7, TUBA1C, TUBD1, TUG1, TWIST1, TXNDC12, TYSND1, U2SURP, UBAC2, UBALD2, UBE2C, UBE2E3, UBE2G1, UBE2K, UBE2T, UBP1, UBR4, UBTD2, UBXN2A, UGCG, UHRF1,
UHRF2, UIMC1, UPF3B, USP13, USP22, USP24, USP25, USP28, USP3, USP48, USP6NL, UTRN, VAMP4, VANGL1, VAPA, VKORC1L1, VPS26A, VTA1, WAC, WASF1, WASHC4, WBP11, WDFY1, WDR19, WDR45B,
WDR62, WEE1, WIPF1, WRNIP1, XPO1, XPO5, XPO7, XRCC1, XRCC4, YWHAH, YY1, YY1AP1, ZBTB1, ZBTB10, ZBTB18, ZBTB33, ZBTB44, ZC3H11A, ZC3H14, ZDHHC3, ZEB1, ZEB2, ZFP36L2, ZFP91, ZGRF1,
ZMYM1, ZMYND11, ZMYND8, ZNF207, ZNF22, ZNF318, ZNF367, ZNF395, ZNF503, ZNF609, ZNF618, ZNF639, ZW10, ZWILCH

Gene list: GSE188458 2 V 4 HYDROGEN PEROXIDE HUMAN
Study: GSE188458
